Organism: Rattus norvegicus
Source: Enrichr library DrugMatrix
Set type: genes differentially expressed in rat or human cells and tissues after a compound
Resource: https://ntp.niehs.nih.gov/drugmatrix/

Up-regulated or higher (265):
Aadat, Abcb11, Abcc6, Abhd14b, Ace, Acox1, Acox2, Acp2, Acsl3, Acsl4, Adamtsl4, Adh1c, Adhfe1, Adora3, Adss2, Agl, Akap4, Akr1d1, Akr7a3, Alb, Alcam, Aldh3a2, Ammecr1l, Aox1, Apcs,
Apoa5, Arf4, Atp5f1c, Atp5mc2, Atp5mc3, Atp6ap2, Baat, Banf1, C13h1orf115, C1qbp, C3, C9, Ca3, Carhsp1, Ccdc47, Ccl22, Cdc42, Cdh1, Cenpi, Cideb, Cisd1, Clic2, Cltc, Clu, Coa5,
Copa, Cp, Cpeb4, Cpne3, Cpt1a, Csde1, Cth, Ctsc, Cxcl12, Cxxc5, Cyb5a, Cyp1a2, Cyp2c22, Cyp2c6, Cyp3a18, Cyp3a23-3a1, Cyp4v3, Cyp51, Ddc, Ddx27, Ddx6, Decr1, Degs1, Dhrs1, Dhtkd1,
Dlc1, Dpp4, Dusp7, Dynlt3, Ei24, Eif5, Enpp3, Ephx1, Ephx2, Esd, F10, Fabp7, Fads1, Fam91a1, Fbxw11, Fmo1, Fmo5, Foxa2, Gc, Gda, Gdi2, Glod5, Glyatl2, Golga7, Grhpr,
Gsap, Gsta2, Gstm1, Gsta3, Gstt3, Gys2, Hadh, Hadhb, Hand1, Hmga2, Hmgn1, Hnrnpk, Hp, Hprt1, Hrg, HSD3B, Hspa5, Icam1, Id3, Il33, Il6st, Itih4, Ivns1abp, Kcna2, Klf9, Kmo,
Kynu, Lman1, LOC120101643, LOC120102456, LOC685548, Lrp1, Lrpap1, Lyve1, Mal2, Man1a1, Maob, Marchf6, Mat1a, Mgmt, Mgst1, Mif, Mrfap1, Mrpl16, Mrps12, Msmo1, Mtarc1, Mtch2, Myadm, Myo1b, Ndufa3,
Ndufb11, Nedd4, Net1, Nfib, Nipsnap1, Nipsnap3a, Nit1, Nlgn2, Nrbp2, Nrep, Nsdhl, Osbpl9, Osgin1, Pah, Pcbp1, Pecr, Pemt, Pgam1, Pgap6, Pigr, Plg, Plk2, Plpp3, Polr2i, Popdc2,
Ppp4r3a, Prdx1, Prkar2a, Prkd3, Proc, Psma1, Psma4, Psmd11, Psmd2, Pxmp2, Pyroxd2, R3hdm2, Rapgef4, Rbm39, Reep6, Reln, Rfx7, RGD1309362, RGD1561181, RGD1564906, Rmnd5a, Rnase4, Rnf128, Rpl6, Sc5d,
Scp2, Sdcbp, Sec11a, Selenoi, Selenop, Serp1, Serpina10, Serpina3n, Serpind1, Serping1, Sft2d2, Shfl, Slc10a1, Slc22a1, Slc2a2, Slc38a3, Slc38a4, Slc40a1, Slc6a13, Slco1a1, Slco2b1, Snw1, Snx3, Socs2, Sorbs2,
Spcs3, Sptbn1, Srd5a1, Srsf11, Srsf5, Stat3, Stmp1, Stradb, Sub1, Sult1e1, Sult2a1, Sypl1, Tardbp, Tcp1, Tent2, Thada, Tmem176a, Tnf, Tnfsf12, Tns1, Tpt1, Trappc1, Tubb4b, Ube2b, Ugdh,
UGT1A6, Upb1, Uqcrc2, Usp38, Usp8, Vdac3, Vegfa, Vps51, Wbp2, Wdr83os, Xylb, Yipf5, Zfp36l1, Zfp598

Down-regulated or lower (335):
Araf, Ppcs, Mrps23, Cycs, Hspb8, Irf7, Fabp1, Napa, Amfr, Mrpl14, Rarres2, Csrp1, Junb, Hibadh, Col18a1, Alas2, Gjb1, Ndufb10, Slc37a4, Aspg, Grpel1, Vtn, Macrod1, Spp2, Rab5if,
Txndc15, Atp5po, Shmt2, Plac8, Ebpl, Timm10, Ldhal1, Mfsd2a, Agt, Cope, Dynll2, Clec4f, Sephs2, Sec11c, Uqcrh, Dohh, Anapc11, Orm1, Prdx2, Cd63, Nedd8, Zfp36, Mrps7, Erlin1, Psme1,
Amacr, Trappc5, Pdcd6ip, Ilk, Urod, Rps17, Nit2, Ndfip1, Sec22b, Slc25a10, Camk1, Gdf15, Exosc4, Fos, Usp18, Selenof, Crem, Hsd17b10, Lamp2, Psma5, Fetub, Atf3, Sdhb, Gck, Azgp1,
Ctss, Tmem223, Retsat, Tsku, Mrpl41, Mrpl15, Cela1, Tuba1b, Bsg, C4bpa, Cfi, Naxd, Coq3, Pgls, Apoa1, Rnls, Serpina3c, Washc3, Fbp1, C4bpb, Rps6, Apoc1, Pgrmc1, Tmem14c, Pon1,
Uqcc2, Rpl10a, Atp5pb, Psmb10, Apoa2, Rbp1, Cd74, Cebpa, Ibsp, Slpi, Glul, Atp6v1f, Tmbim6, Abat, Macroh2a1, Rack1, Echdc2, Oaf, Serpina3m, Dnaja2, Psma6, SULT1C1, Hao2, Rpl23, Rida,
Bola1, Cavin3, Cyp2c11, Rps15, Stard10, Eif2s2, Atp6v0b, Babam2, Acaa2, Dcxr, Rps3a, Sert1, Ftcd, Ppp1r3c, Ndufv2, Vmp1, Acadl, Gamt, Gadd45gip1, Txndc12, Pmvk, Bri3, Acta2, Gbe1, Abtb2,
Ube2l6, Ang, Selenoh, Ppa1, Ugt2b15, Tsc22d1, Rps11, Mpc1, Yrdc, Fgb, Hsd17b2, Rpl32, Rpl39, Arf5, Suclg1, C1qc, Mlycd, Rps19, Mxd4, Akr1c14, Mrpl28, Arl6ip5, Sds, Gcgr, Cox7b,
Acads, Mrpl9, Selenbp1, Ndufb5, Rdh7, Clk4, Ccl6, Mgat4b, Snx5, Swi5, Tmem150a, Usp3, Atp5mc1, Npc2, Tfrc, Nudt4, G6pc1, Arl1, Pdia3, Dnajc15, Ybx1, Txn1, Calm2, Map2k5, Msrb1,
Mpst, Ethe1, Perp, Rnaset2, Tmem205, Gls2, Use1, Eci3, Cyp2a2, Etfb, Jun, Tyrobp, Hspa8, Itih3, Pts, G0s2, Ybx3, Stmn1, C1qb, Isca1, Psmc1, Ciao2a, Bckdhb, Nme2, Hsd3b7,
Pdia5, Echs1, Rps20, Rpl10, Fmo3, Oas1k, Ankrd13c, Psme2, Abhd2, Pklr, Cyp4f6, Mst1, Pnp, Acsl1, Rpl12, Ugp2, Ltap1, Csad, Rcl1, Tmed2, Pfdn5, Slc22a7, Ces1e, Slc25a25, Acat1,
Serpina11, Slc22a18, Lamtor2, RT1-Da, Dgat2, Chchd3, Alad, Kmt2b, Gnmt, Sparc, Atp5f1d, Cdo1, Tsc22d3, Tagln2, Pbld1, Sult1a1, Phb2, Tbca, Rrp7a, Prph, Klf6, Stac3, Pop5, Lcat, Comt,
Eef2, Cmbl, Atp5mf, Khk, Tmed9, Rpl29, Tmed7, Ldha, Ces1c, Depp1, Tacr1, Wfdc2, Tmem256, Ier2, Eif3h, Ndufb8, Ifrd1, C1qa, Ndufb7, Mtarc2, Pck1, Kdelr1, Selenow, C1h11orf98, Timm13,
Smad5, Hsd17b6, Apoe, Cldn3, Aif1, Wbp1l, Psmb3, Nubp1, Rpsa, Rpl35a, Hspe1, Psmb7, Tat, Grn, Prodh2, LOC366772, Atp5f1a, Herpud1, Rps10, Rbis, Fasn, Ahcy, Isca2, Ran, Eef1b2,
Btg2, Vkorc1, Pgk1, Eif4a1, Mrpl27, Dcaf4, Acaa1b, Fcna, Hexa, Churc1

Gene set: Daunorubicin-3.25 mg/kg in Saline-Rat-Liver-5d
